# CPC006 SNGM 6H-BRD-K53414658-10.0

Organism: Homo sapiens
Source: Enrichr library LINCS L1000 Chem Pert
Set type: genes differentially expressed after treatment with a drug or compound
Resource: https://clue.io/

Up-regulated or higher (86):
ADAMTS8, ADCY9, ADRA1A, AKAP13, ALDOB, ALMS1, ANAPC5, ANGPT2, AQP7, ARFGEF1, ARID4B, ASB4, ASRGL1, ATN1, ATP6V0C, ATP6V0E1, ATP9A, BRCA1, BRD3OS, CA14, CBLL1, CBX1, CCR1, CD36, CD7,
CDC42EP4, CDK19, CENPN, COCH, COL4A3, CR1, CREBBP, CTNNA1, CTSL, CTTN, DICER1, DNMT1, DOCK9, DYRK1B, EIF3M, EIF4G3, ETF1, FBXO24, FRZB, FSD1, FZD9, GABBR2, GAR1, GFUS, GINS3,
GRID2, HDC, HNRNPH2, HSPH1, HUNK, IFNA2, IGF1R, IL16, JMJD7, JUN, KCNJ12, LHFPL6, LOX, LSM14A, MARS1, MLEC, NFIB, NR0B1, NR0B2, NUMA1, NVL, PATJ, PAX4, PIGF, PLCE1,
PNLIPRP2, PRKCI, PTK2B, SFRP1, SGF29, TOX4, TRIM13, USP6NL, WASHC3, ZNF493, ZWINT

Down-regulated or lower (56):
- DDR2 (discoidin domain receptor tyrosine kinase 2)
- BHMT2 (betaine--homocysteine S-methyltransferase 2)
- RMC1 (regulator of MON1-CCZ1)
- CACNG4 (calcium voltage-gated channel auxiliary subunit gamma 4)
- CACNG5 (calcium voltage-gated channel auxiliary subunit gamma 5)
- GPR31 (G protein-coupled receptor 31)
- DHRS9 (dehydrogenase/reductase 9)
- LINC01565 (long independently transcribed non-coding RNA 1565)
- HLA-DMA (major histocompatibility complex, class II, DM alpha)
- HSD17B12 (hydroxysteroid 17-beta dehydrogenase 12)
- PAIP1 (poly(A) binding protein interacting protein 1)
- BTG3 (BTG anti-proliferation factor 3)
- GOLGA1 (golgin A1)
- HDLBP (high density lipoprotein binding protein)
- CBL (Cbl proto-oncogene)
- HEG1 (heart development protein with EGF like domains 1)
- ARHGAP25 (Rho GTPase activating protein 25)
- CARMIL1 (capping protein regulator and myosin 1 linker 1)
- PLEKHH3 (pleckstrin homology, MyTH4 and FERM domain containing H3)
- CEP83 (centrosomal protein 83)
- CCDC85B (coiled-coil domain containing 85B)
- AKR1B1 (aldo-keto reductase family 1 member B)
- CTBP2 (C-terminal binding protein 2)
- CALML5 (calmodulin like 5)
- DHDDS (dehydrodolichyl diphosphate synthase subunit)
- DEPDC5 (DEP domain containing 5, GATOR1 subcomplex subunit)
- RASGRP2 (RAS guanyl releasing protein 2)
- ITGB2 (integrin subunit beta 2)
- AMPD1 (adenosine monophosphate deaminase 1)
- CDX1 (caudal type homeobox 1)
- AP3S2 (adaptor related protein complex 3 subunit sigma 2)
- NTRK2 (neurotrophic receptor tyrosine kinase 2)
- CCT8L2 (chaperonin containing TCP1 subunit 8 like 2)
- GTSE1 (G2 and S-phase expressed 1)
- AMPD2 (adenosine monophosphate deaminase 2)
- MRPL19 (mitochondrial ribosomal protein L19)
- CLOCK (clock circadian regulator)
- HNRNPAB (heterogeneous nuclear ribonucleoprotein A/B)
- DNAJC16 (DnaJ heat shock protein family (Hsp40) member C16)
- ASPH (aspartate beta-hydroxylase)
- EZH2 (enhancer of zeste 2 polycomb repressive complex 2 subunit)
- COL6A1 (collagen type VI alpha 1 chain)
- KCNK10 (potassium two pore domain channel subfamily K member 10)
- ATP2B4 (ATPase plasma membrane Ca2+ transporting 4)
- CHRNG (cholinergic receptor nicotinic gamma subunit)
- DSC3 (desmocollin 3)
- EIF1B (eukaryotic translation initiation factor 1B)
- AVPR1A (arginine vasopressin receptor 1A)
- ATP2B2 (ATPase plasma membrane Ca2+ transporting 2)
- SH3BP5 (SH3 domain binding protein 5)
- GATA1 (GATA binding protein 1)
- CHD7 (chromodomain helicase DNA binding protein 7)
- CCR9 (C-C motif chemokine receptor 9)
- NIPSNAP1 (nipsnap homolog 1)
- DVL2 (dishevelled segment polarity protein 2)
- CHCHD7 (coiled-coil-helix-coiled-coil-helix domain containing 7)
